Silenced gene: ESYT1
Species: Homo sapiens
Database: CM4AI KOLF21J CRISPRi Gene Perturbation Atlas, Harmonizome

Up-regulated genes (260):
ABHD2, ABRAXAS1, ACSL5, ACTG2, ADH1C, ADIPOR2, AGT, AHCYL2, AIF1L, AKAP8, AKR1C2, AMH, ANKDD1A, ANKRD11, APOL6, ARGFX, ART1, ATP11A, ATR, AVP, BDKRB2, BPHL, BRD7, BSX, BTBD19,
BTN1A1, C11orf86, C19orf33, C19orf67, C19orf73, C1QTNF2, C2CD4B, C3orf80, C5orf58, CACNA1B, CACNG3, CAPN3, CCL27, CCNI, CDH22, CDH26, CELA2A, CHTF8, CLIC2, CNP, CSMD3, CXCR5, CYSRT1, DACT2, DHRS9,
DNAAF6, DRC1, DSG3, EBF3, ELFN1, ERAS, ERLN, ERVW-1, ETV7, EVPL, EXOSC8, F11, FAM133A, FAM180B, FAM221B, FAM241A, FAM53A, FAM90A24, FFAR4, FNDC1, FOXC1, FOXN4, FPR3, FZD1, GAL,
GALNT15, GATA1, GGT5, GLCCI1, GMNC, GPAT2, GPER1, GPR12, GPR62, GPRC5D, GPX5, GREM1, H1-6, HEMGN, HES3, HIPK1, HLX, HSF1, HSPA4, HYAL3, HYOU1, ICAM1, IFI16, IFNAR1, IFNAR2,
IL16, IL1R1, ILF3, INMT, IRGM, IRX3, IRX5, IZUMO1, JAK1, KANSL1L, KATNB1, KCNJ13, KCNJ6, KIF3C, KL, KLHDC1, KLHL14, KLK8, KLRK1, LAMA3, LGALS14, LGI1, LOC114841035, LOC124902436, LOC124903233,
LRTM3, LURAP1L, MANSC4, MAPKAPK2, MATN1, MEIS1, MEIS2, MFAP5, MMP12, MPEG1, MRGBP, MRLN, MUC5B, MYH2, MYO1A, NAA80, NAALAD2, NADSYN1, NAP1L4, NAT2, NEIL2, NELL1, NES, NHLRC1, NHLRC4,
NLRC3, NME4, NPAS4, NPEPPS, NUCKS1, NUDT2, NYX, OAZ3, OCSTAMP, OR14A16, OR1B1, OR2B6, OR56A3, OR7C1, P2RY13, PAIP1, PAX8, PCDHGB4, PDE1A, PDE6A, PDK4, PGK1, PITX2, PLD2, PLN,
PLVAP, POU2AF1, PPP1R3B, PPP2R3B, PPP3CC, PPP4R1, PRODH, PRR18, PSCA, PSD4, PTCRA, QARS1, RAB41, RHOXF2B, RLN1, RNASE1, RNF113B, RNF227, RPL12, RPS27A, RRP9, RSPH1, RTN4RL2, RUNX3, SAMD15,
SCP2, SDSL, SENP5, SERPINE1, SETD1A, SGMS1, SIGLEC1, SIM1, SIRPB2, SLC51B, SMIM45, SNRNP27, SNTN, SPIN1, SPRR2F, SRD5A2, SRSF3, STMN4, STYXL2, SUV39H2, TAF8, TARBP2, TBATA, TBX10, TCAP,
TDO2, THTPA, TIGD3, TM4SF19, TMEM120B, TMEM129, TMEM179, TMEM258, TMEM278, TMEM88, TMOD3, TMPRSS11A, TNFRSF18, TNIP1, TNMD, TPPP2, TRAPPC14, TRIM58, TRIQK, TSSK6, TTC24, TZMP1, UGT2B7, VGLL2, VXN,
WFDC8, WNT9B, ZC3H13, ZEB2, ZFP2, ZFP57, ZNF454, ZNF492, ZNF560, ZNF99
